Organism: Homo sapiens
Source: Enrichr library LINCS L1000 Chem Pert
Set type: genes differentially expressed after treatment with a drug or compound
Resource: https://clue.io/

Up-regulated or higher (131):
- AASS (aminoadipate-semialdehyde synthase)
- ABCC5 (ATP binding cassette subfamily C member 5)
- ABCC8 (ATP binding cassette subfamily C member 8)
- ACAA2 (acetyl-CoA acyltransferase 2)
- ACAD8 (acyl-CoA dehydrogenase family member 8)
- ADAM28 (ADAM metallopeptidase domain 28)
- ADAT1 (adenosine deaminase tRNA specific 1)
- AKAP13 (A-kinase anchoring protein 13)
- ALPK1 (alpha kinase 1)
- ANGPT2 (angiopoietin 2)
- APBB2 (amyloid beta precursor protein binding family B member 2)
- APOF (apolipoprotein F)
- AQP7 (aquaporin 7)
- ARHGDIB (Rho GDP dissociation inhibitor beta)
- ARID4B (AT-rich interaction domain 4B)
- ARMH3 (armadillo like helical domain containing 3)
- ASB4 (ankyrin repeat and SOCS box containing 4)
- ASPN (asporin)
- ATN1 (atrophin 1)
- BAIAP3 (BAI1 associated protein 3)
- BBS9 (Bardet-Biedl syndrome 9)
- BEST2 (bestrophin 2)
- BICD2 (BICD cargo adaptor 2)
- BMP7 (bone morphogenetic protein 7)
- CACYBP (calcyclin binding protein)
- CAD (carbamoyl-phosphate synthetase 2, aspartate transcarbamylase, and dihydroorotase)
- CALCRL (calcitonin receptor like receptor)
- CAST (calpastatin)
- CCKBR (cholecystokinin B receptor)
- CD4 (CD4 molecule)
- CDC14A (cell division cycle 14A)
- CDC40 (cell division cycle 40)
- CDC42EP1 (CDC42 effector protein 1)
- CDC42EP4 (CDC42 effector protein 4)
- CDK10 (cyclin dependent kinase 10)
- CELF2 (CUGBP Elav-like family member 2)
- CEP57 (centrosomal protein 57)
- CLDN18 (claudin 18)
- CLSPN (claspin)
- CMAS (cytidine monophosphate N-acetylneuraminic acid synthetase)
- COL4A3 (collagen type IV alpha 3 chain)
- COMMD8 (COMM domain containing 8)
- CPOX (coproporphyrinogen oxidase)
- DEFB1 (defensin beta 1)
- DICER1 (dicer 1, ribonuclease III)
- DNAJC6 (DnaJ heat shock protein family (Hsp40) member C6)
- DNMT1 (DNA methyltransferase 1)
- DUSP11 (dual specificity phosphatase 11)
- ECEL1 (endothelin converting enzyme like 1)
- FLNA (filamin A)
- FLT1 (fms related receptor tyrosine kinase 1)
- GABRP (gamma-aminobutyric acid type A receptor subunit pi)
- GCLC (glutamate-cysteine ligase catalytic subunit)
- GJB3 (gap junction protein beta 3)
- GNAZ (G protein subunit alpha z)
- GPAA1 (glycosylphosphatidylinositol anchor attachment 1)
- GPATCH8 (G-patch domain containing 8)
- GPR137 (G protein-coupled receptor 137)
- GTPBP8 (GTP binding protein 8)
- GUF1 (GTP binding elongation factor GUF1)
- H2BC8 (H2B clustered histone 8)
- HDGFL3 (HDGF like 3)
- HGD (homogentisate 1,2-dioxygenase)
- HOMER2 (homer scaffold protein 2)
- HTR5A (5-hydroxytryptamine receptor 5A)
- IDH3A (isocitrate dehydrogenase (NAD(+)) 3 catalytic subunit alpha)
- IER3 (immediate early response 3)
- IGF1R (insulin like growth factor 1 receptor)
- IL16 (interleukin 16)
- INO80B (INO80 complex subunit B)
- ISL1 (ISL LIM homeobox 1)
- ITGB1BP1 (integrin subunit beta 1 binding protein 1)
- KAT7 (lysine acetyltransferase 7)
- KCNK15 (potassium two pore domain channel subfamily K member 15)
- KHDRBS3 (KH RNA binding domain containing, signal transduction associated 3)
- KIAA0319L (KIAA0319 like)
- KRT84 (keratin 84)
- KXD1 (KxDL motif containing 1)
- LGALS8 (galectin 8)
- MAP2K3 (mitogen-activated protein kinase kinase 3)
- MDN1 (midasin AAA ATPase 1)
- MEAK7 (MTOR associated protein MEAK7)
- MMP2 (matrix metallopeptidase 2)
- MOG (myelin oligodendrocyte glycoprotein)
- MSX1 (msh homeobox 1)
- MTCL1 (microtubule crosslinking factor 1)
- MVB12B (multivesicular body subunit 12B)
- MYOZ2 (myozenin 2)
- NCK1 (NCK adaptor protein 1)
- NPHS1 (NPHS1 adhesion molecule, nephrin)
- NPRL3 (NPR3 like, GATOR1 complex subunit)
- NUDT9 (nudix hydrolase 9)
- NUP210 (nucleoporin 210)
- ODAD2 (outer dynein arm docking complex subunit 2)
- OSBPL7 (oxysterol binding protein like 7)
- P2RY13 (purinergic receptor P2Y13)
- P2RY14 (purinergic receptor P2Y14)
- P2RY2 (purinergic receptor P2Y2)
- PARP2 (poly(ADP-ribose) polymerase 2)
- PDE4DIP (phosphodiesterase 4D interacting protein)
- PHKG2 (phosphorylase kinase catalytic subunit gamma 2)
- PRKG1 (protein kinase cGMP-dependent 1)
- PRKX (protein kinase cAMP-dependent X-linked catalytic subunit)
- PRR16 (proline rich 16)
- PRR5 (proline rich 5)
- PRSS23 (serine protease 23)
- PRY (PTPN13 like Y-linked)
- PTGDR (prostaglandin D2 receptor)
- RELB (RELB proto-oncogene, NF-kB subunit)
- RNF167 (ring finger protein 167)
- SERPINA6 (serpin family A member 6)
- SFRP1 (secreted frizzled related protein 1)
- SLC25A4 (solute carrier family 25 member 4)
- SNHG20 (small nucleolar RNA host gene 20)
- SOS2 (SOS Ras/Rho guanine nucleotide exchange factor 2)
- SYT11 (synaptotagmin 11)
- TAFAZZIN (tafazzin, phospholipid-lysophospholipid transacylase)
- TAPBPL (TAP binding protein like)
- TBX10 (T-box transcription factor 10)
- TCF12 (transcription factor 12)
- THY1 (Thy-1 cell surface antigen)
- TM9SF1 (transmembrane 9 superfamily member 1)
- TOMM34 (translocase of outer mitochondrial membrane 34)
- TPI1 (triosephosphate isomerase 1)
- ZNF10 (zinc finger protein 10)
- ZNF783 (zinc finger protein 783)
- ZNF787 (zinc finger protein 787)
- ZNF79 (zinc finger protein 79)
- ZNHIT2 (zinc finger HIT-type containing 2)
- ZNHIT3 (zinc finger HIT-type containing 3)
- ZNHIT6 (zinc finger HIT-type containing 6)

Down-regulated or lower (70):
- CPNE3 (copine 3)
- OPRM1 (opioid receptor mu 1)
- EVA1B (eva-1 homolog B)
- CASKIN2 (CASK interacting protein 2)
- ATP6V0A2 (ATPase H+ transporting V0 subunit a2)
- LILRB3 (leukocyte immunoglobulin like receptor B3)
- PLXND1 (plexin D1)
- NR2E3 (nuclear receptor subfamily 2 group E member 3)
- DSG2 (desmoglein 2)
- IGFBP2 (insulin like growth factor binding protein 2)
- APEH (acylaminoacyl-peptide hydrolase)
- CA12 (carbonic anhydrase 12)
- KIFBP (kinesin family binding protein)
- GSK3A (glycogen synthase kinase 3 alpha)
- SLC26A1 (solute carrier family 26 member 1)
- GAPDH (glyceraldehyde-3-phosphate dehydrogenase)
- CACFD1 (calcium channel flower domain containing 1)
- CHL1 (cell adhesion molecule L1 like)
- TMT1A (thiol methyltransferase 1A)
- PRKACA (protein kinase cAMP-activated catalytic subunit alpha)
- CTBP2 (C-terminal binding protein 2)
- L1CAM (L1 cell adhesion molecule)
- ATG3 (autophagy related 3)
- RHEB (Ras homolog, mTORC1 binding)
- INPP1 (inositol polyphosphate-1-phosphatase)
- BTF3P11 (basic transcription factor 3 pseudogene 11)
- APC2 (APC regulator of Wnt signaling pathway 2)
- EXT2 (exostosin glycosyltransferase 2)
- CAPRIN2 (caprin family member 2)
- BEX4 (brain expressed X-linked 4)
- CSRNP2 (cysteine and serine rich nuclear protein 2)
- DHDDS (dehydrodolichyl diphosphate synthase subunit)
- NAXD (NAD(P)HX dehydratase)
- BPESC1 (blepharophimosis, epicanthus inversus and ptosis candidate 1)
- GAR1 (GAR1 ribonucleoprotein)
- B4GALT7 (beta-1,4-galactosyltransferase 7)
- BNC2 (basonuclin zinc finger protein 2)
- CACNB1 (calcium voltage-gated channel auxiliary subunit beta 1)
- COL6A1 (collagen type VI alpha 1 chain)
- SMC3 (structural maintenance of chromosomes 3)
- ARHGAP35 (Rho GTPase activating protein 35)
- ITGB4 (integrin subunit beta 4)
- B9D2 (B9 domain containing 2)
- NALF2 (NALCN channel auxiliary factor 2)
- LAMB4 (laminin subunit beta 4)
- IGFBP1 (insulin like growth factor binding protein 1)
- ABCF3 (ATP binding cassette subfamily F member 3)
- NFIB (nuclear factor I B)
- BRWD1 (bromodomain and WD repeat domain containing 1)
- C1orf35 (chromosome 1 open reading frame 35)
- CASP2 (caspase 2)
- AKR1C1 (aldo-keto reductase family 1 member C1)
- RASA1 (RAS p21 protein activator 1)
- RREB1 (ras responsive element binding protein 1)
- WBP1L (WW domain binding protein 1 like)
- DHRS9 (dehydrogenase/reductase 9)
- ANKRD36BP2 (ankyrin repeat domain 36B pseudogene 2)
- PDIA6 (protein disulfide isomerase family A member 6)
- CD2BP2 (CD2 cytoplasmic tail binding protein 2)
- ASAP2 (ArfGAP with SH3 domain, ankyrin repeat and PH domain 2)
- CENPS (centromere protein S)
- HFE (homeostatic iron regulator)
- PLEKHJ1 (pleckstrin homology domain containing J1)
- CDK1 (cyclin dependent kinase 1)
- MGRN1 (mahogunin ring finger 1)
- ADK (adenosine kinase)
- MIIP (migration and invasion inhibitory protein)
- CTTN (cortactin)
- CASP1 (caspase 1)
- AHNAK (AHNAK nucleoprotein)

Set: CPC003 VCAP 24H-bucladesine-10.0
